LJP006 HCC515 24H-AZD-7762-0.04
Homo sapiens, Enrichr library LINCS L1000 Chem Pert

Set type: genes differentially expressed after treatment with a drug or compound
Resource: https://clue.io/

Up-regulated or higher (84):
CDKN1C, EGR2, NEMP1, AURKB, GADD45A, SLC3A2, FAM111A, CLEC2B, GOLGA8H, H1-10, PTPN13, LMO4, NEAT1, EGR1, IER2, ST3GAL5, CKS2, NFKB2, TACSTD2, ZNF274, CCN1, ADAM28, IGFBP2, TCN1, NCAPD2,
PAN2, NEU1, AFG2B, BTG2, EZH2, MAOA, NEK2, JUN, DKK1, VAMP1, CENPE, CD9, TESC, NUP98, KRCC1, UBE2S, KIF14, YKT6, GOLGA8B, H2BC8, TRAF4, ATF3, LOC388796, ITPKB, HCAR3,
NUSAP1, FOS, RAD9A, PLK1, TTC17, ASPM, SRSF6, PMAIP1, PPP1R15A, MKI67, POMZP3, ABAT, SNHG32, AURKA, MAFF, TKTL1, HOXC6, HOPX, SLC24A3, CCNG2, IER5, SPRR1A, DUSP5, PKP1, DDIT3,
HLA-B, CENPF, SRSF7, CDCA4, BMP7, FOXN3, FOXM1, RELB, F3

Down-regulated or lower (69):
AKR1B10, AKR1C1, AKR1C2, AKR1C3, ALDH1A1, ALOX5AP, APOC1, ARL4C, CACNA2D2, CD200, CD24, CDH2, CERK, CFB, CGA, CP, DDX17, DEFB1, DSP, EFHD1, FABP1, FXYD5, FXYD6, GCLM, GLS,
GNG11, GPER1, GRIA2, GSTO1, HAPLN1, HMGCS2, IFITM1, IGFBP3, IGKC, ITPR1, KRT23, LAPTM4B, LGALS3BP, LGR5, MMP12, MUC16, NEDD9, PCK1, PDGFD, PFN2, PGAM1, PGK1, PIK3R1, PLOD2, PSD3,
PTPRD, RNASE1, SCD, SDC2, SFN, SLC26A2, SORBS2, SOSTDC1, SPON1, SPP1, SRGN, SST, TFRC, TLR4, TM4SF1, TRIM2, TSPAN7, WFDC2, YWHAZ
